Gene set: Procainamide (hydrochloride)_SW48
Species: Homo sapiens
Database: Harmonizome dataset Tahoe Therapeutics Tahoe 100M Perturbation Atlas
Description: Procainamide (hydrochloride) perturbation in SW48 cell line (Tahoe Therapeutics)
Set type: drug perturbation
Association: gene-drug perturbation associations by differential expression of gene following drug perturbation
Measurement: gene expression by RNA-seq

Increased expression (100):
FLOT1, HSP90AB1, PHLDA1, ITPRID2, AREG, PPFIBP1, LAMC2, SLC2A1, PDE4B, FERMT1, PLAUR, CPOX, EREG, RPL21, GPHN, LOC102724023, GPRC5A, RCOR1, LAMA4, PRRC2C, TOP2A, ITGA2, AKAP12, COG5, TJP1,
ITGA6, SEPTIN9, SRSF11, GOLGA4, EGR1, MACF1, CD36, RPL17-C18orf32, FOSL1, MED13L, PTBP2, SRRM2, SNX9, EGFR, VMP1, RPS2, SREK1, ATXN1, P4HA1, HSP90AA1, ZFP36, ARHGAP32, MKI67, BIRC3, CENPF,
MDM2, AKAP13, YAP1, SMAD3, HNRNPA1, DSPP, FHIP1A, PCBP2, RANBP9, PNN, UBA6, BCL2L1, ZNRF3, AXIN2, FAT1, CTNNA1, ARRDC3, TES, EFNB2, GBE1, KDM6A, GSK3B, USP6NL, ANP32B, AGAP1,
RALGPS2, SYNE2, UTRN, CPEB2, H1-2, LRRFIP1, ATP11B, RPS12, SFPQ, TNFRSF10B, CCNL1, SETD2, DUSP4, CDCP1, SRSF4, TXNIP, DNAJC5, DENR, TMOD3, NUP58, KTN1, SRRM1, H1-4, SLMAP, SCFD1

Decreased expression (100):
HSPA5, CD55, TMSB10, PTMA, GAPDH, TPT1, EEF2, ANXA2, RPLP1, IER3, HSP90B1, RPL35A, HNRNPA2B1, LOC112694756, SCD, ARF1, RPL4, SQSTM1, DYNC1H1, CUX1, ACTG1, FRAS1, RPS24, HDAC2, TAF1D,
NPR2, ERO1A, EMP1, PKM, RPLP0, RPL34, HSPA8, AHNAK, PRRC2B, UBC, MYO5B, RPS4X, RPL36, RPS28, HLA-B, KLF5, FTH1, SF3B2, DYRK1A, RPS27A, PDLIM5, RPS16, DIP2C, RPL31, GDF15,
GNPDA1, UBE3C, MDN1, RPL32, RPL6, RPS25, OXSR1, EIF1, HDLBP, LMAN1, TKT, HIBADH, RPL13A, HSPD1, RPL28, GPC5, ESYT2, HMGA2, PNRC1, ANXA1, MKLN1, AOPEP, IARS1, PDIA4, PPP4R3A,
NR4A1, OSBPL3, S100A6, FTL, ZC3H14, ACTN4, ANK3, RPL26, RACK1, KPNB1, RPL35, RTN3, PERP, APP, RPL12, HLA-E, EIF3E, AGPAT3, GNAS, HLA-C, PRPF8, UGDH, RPS29, RPS8, OGA
